Set: Topotecan (hydrochloride)_PANC-1
Species: Homo sapiens
Database: Harmonizome dataset Tahoe Therapeutics Tahoe 100M Perturbation Atlas
Description: Topotecan (hydrochloride) perturbation in PANC-1 cell line (Tahoe Therapeutics)
Set type: drug perturbation
Association: gene-drug perturbation associations by differential expression of gene following drug perturbation
Measurement: gene expression by RNA-seq

Increased expression (100):
- AKAP12 (A-kinase anchoring protein 12)
- ERRFI1 (ERBB receptor feedback inhibitor 1)
- ACTG1 (actin gamma 1)
- ZFP36 (ZFP36 zinc finger CCCH-type)
- PTMA (prothymosin alpha)
- CD44 (CD44 molecule (IN blood group))
- TMEM41B (transmembrane protein 41B)
- MT2A (metallothionein 2A)
- PLEKHG2 (pleckstrin homology and RhoGEF domain containing G2)
- ANXA2 (annexin A2)
- BIRC2 (baculoviral IAP repeat containing 2)
- SMAD3 (SMAD family member 3)
- SLC38A2 (solute carrier family 38 member 2)
- YWHAZ (tyrosine 3-monooxygenase/tryptophan 5-monooxygenase activation protein zeta)
- NCEH1 (neutral cholesterol ester hydrolase 1)
- DDAH1 (dimethylarginine dimethylaminohydrolase 1)
- RTN4 (reticulon 4)
- SFTPA2 (surfactant protein A2)
- SUPT5H (SPT5 homolog, DSIF elongation factor subunit)
- TMSB4X (thymosin beta 4 X-linked)
- FOSL1 (FOS like 1, AP-1 transcription factor subunit)
- ITGA2 (integrin subunit alpha 2)
- SLC16A3 (solute carrier family 16 member 3)
- KLF6 (KLF transcription factor 6)
- THOC2 (THO complex subunit 2)
- ITGB5 (integrin subunit beta 5)
- FBL (fibrillarin rRNA 2'-O-methyltransferase)
- CSNK1A1 (casein kinase 1 alpha 1)
- YBX3 (Y-box binding protein 3)
- RPL11 (ribosomal protein L11)
- WWTR1 (WW domain containing transcription regulator 1)
- SRRM2 (serine/arginine repetitive matrix 2)
- CACNG8 (calcium voltage-gated channel auxiliary subunit gamma 8)
- RPL7A (ribosomal protein L7a)
- GPRC5A (G protein-coupled receptor class C group 5 member A)
- DGKD (diacylglycerol kinase delta)
- RPL35A (ribosomal protein L35a)
- FTH1 (ferritin heavy chain 1)
- MYH9 (myosin heavy chain 9)
- FHL2 (four and a half LIM domains 2)
- GCNT2 (glucosaminyl (N-acetyl) transferase 2 (I blood group))
- TM4SF1 (transmembrane 4 L six family member 1)
- JMJD1C (jumonji domain containing 1C)
- KNOP1 (lysine rich nucleolar protein 1)
- DDIT4 (DNA damage inducible transcript 4)
- RAP1B (RAP1B, member of RAS oncogene family)
- UBASH3B (ubiquitin associated and SH3 domain containing B)
- SMURF1 (SMAD specific E3 ubiquitin protein ligase 1)
- SEMA4B (semaphorin 4B)
- DDX39B (DExD-box helicase 39B)
- KRT18 (keratin 18)
- TRA2B (transformer 2 beta homolog)
- GARS1 (glycyl-tRNA synthetase 1)
- ANLN (anillin, actin binding protein)
- EIF4H (eukaryotic translation initiation factor 4H)
- RPS19 (ribosomal protein S19)
- TBC1D8 (TBC1 domain family member 8)
- BMAL2 (basic helix-loop-helix ARNT like 2)
- EIF3E (eukaryotic translation initiation factor 3 subunit E)
- RPS21 (ribosomal protein S21)
- SREK1 (splicing regulatory glutamic acid and lysine rich protein 1)
- ONECUT3 (one cut homeobox 3)
- CD55 (CD55 molecule (Cromer blood group))
- EIF3A (eukaryotic translation initiation factor 3 subunit A)
- YWHAQ (tyrosine 3-monooxygenase/tryptophan 5-monooxygenase activation protein theta)
- KLF7 (KLF transcription factor 7)
- SPRED2 (sprouty related EVH1 domain containing 2)
- HNRNPL (heterogeneous nuclear ribonucleoprotein L)
- CCNL1 (cyclin L1)
- MKI67 (marker of proliferation Ki-67)
- EHBP1L1 (EH domain binding protein 1 like 1)
- EIF4B (eukaryotic translation initiation factor 4B)
- ANGPTL4 (angiopoietin like 4)
- CTPS1 (CTP synthase 1)
- SLC4A7 (solute carrier family 4 member 7)
- TPR (translocated promoter region, nuclear basket protein)
- ZNF780A (zinc finger protein 780A)
- HELLS (helicase, lymphoid specific)
- RPL26 (ribosomal protein L26)
- HEATR1 (HEAT repeat containing 1)
- RPL12 (ribosomal protein L12)
- SERPINE1 (serpin family E member 1)
- CCNL2 (cyclin L2)
- CMSS1 (cms1 ribosomal small subunit homolog)
- ATP13A3 (ATPase 13A3)
- TNIP1 (TNFAIP3 interacting protein 1)
- CD47 (CD47 molecule)
- CNBP (CCHC-type zinc finger nucleic acid binding protein)
- RRM2 (ribonucleotide reductase regulatory subunit M2)
- KHDRBS1 (KH RNA binding domain containing, signal transduction associated 1)
- BCL2L1 (BCL2 like 1)
- CDK5RAP3 (CDK5 regulatory subunit associated protein 3)
- FDPS (farnesyl diphosphate synthase)
- ANO9 (anoctamin 9)
- FRMD5 (FERM domain containing 5)
- CASC3 (CASC3 exon junction complex subunit)
- PDE10A (phosphodiesterase 10A)
- TAF15 (TATA-box binding protein associated factor 15)
- EGR1 (early growth response 1)
- PRRC2C (proline rich coiled-coil 2C)

Decreased expression (100):
- HSP90B1 (heat shock protein 90 beta family member 1)
- HSPA5 (heat shock protein family A (Hsp70) member 5)
- UBC (ubiquitin C)
- AHNAK (AHNAK nucleoprotein)
- FNDC3B (fibronectin type III domain containing 3B)
- KCNMA1 (potassium calcium-activated channel subfamily M alpha 1)
- VIM (vimentin)
- HSP90AB1 (heat shock protein 90 alpha family class B member 1)
- TRIO (trio Rho guanine nucleotide exchange factor)
- PDIA3 (protein disulfide isomerase family A member 3)
- ENO1 (enolase 1)
- CANX (calnexin)
- RPS27A (ribosomal protein S27a)
- ZCCHC7 (zinc finger CCHC-type containing 7)
- ERO1A (endoplasmic reticulum oxidoreductase 1 alpha)
- APLP2 (amyloid beta precursor like protein 2)
- ARL6IP1 (ARL6 interacting reticulophagy regulator 1)
- PKM (pyruvate kinase M1/2)
- PDIA6 (protein disulfide isomerase family A member 6)
- INTS6 (integrator complex subunit 6)
- P4HB (prolyl 4-hydroxylase subunit beta)
- PLOD2 (procollagen-lysine,2-oxoglutarate 5-dioxygenase 2)
- SPDYA (speedy/RINGO cell cycle regulator family member A)
- ZSWIM6 (zinc finger SWIM-type containing 6)
- TNS3 (tensin 3)
- PCBP2 (poly(rC) binding protein 2)
- NAV2 (neuron navigator 2)
- LOC112694756 (uncharaterized LOC112694756)
- DST (dystonin)
- PTK2 (protein tyrosine kinase 2)
- TANC2 (tetratricopeptide repeat, ankyrin repeat and coiled-coil containing 2)
- LDHA (lactate dehydrogenase A)
- VCL (vinculin)
- USP34 (ubiquitin specific peptidase 34)
- ZNF207 (zinc finger protein 207)
- GOLGB1 (golgin B1)
- CTNNA1 (catenin alpha 1)
- MACF1 (microtubule actin crosslinking factor 1)
- IGF2BP3 (insulin like growth factor 2 mRNA binding protein 3)
- DIAPH2 (diaphanous related formin 2)
- AGAP1 (ArfGAP with GTPase domain, ankyrin repeat and PH domain 1)
- PSMC4 (proteasome 26S subunit, ATPase 4)
- PDIA4 (protein disulfide isomerase family A member 4)
- SBF2 (SET binding factor 2)
- AKAP13 (A-kinase anchoring protein 13)
- NF1 (neurofibromin 1)
- ATXN1 (ataxin 1)
- MYOF (myoferlin)
- FTL (ferritin light chain)
- ASH1L (ASH1 like histone lysine methyltransferase)
- CTSD (cathepsin D)
- SETX (senataxin)
- RPLP1 (ribosomal protein lateral stalk subunit P1)
- GOLGA4 (golgin A4)
- ASAP2 (ArfGAP with SH3 domain, ankyrin repeat and PH domain 2)
- NUFIP2 (nuclear FMR1 interacting protein 2)
- PHLDA1 (pleckstrin homology like domain family A member 1)
- MYO1E (myosin IE)
- ATP2A2 (ATPase sarcoplasmic/endoplasmic reticulum Ca2+ transporting 2)
- ASPH (aspartate beta-hydroxylase)
- THSD4 (thrombospondin type 1 domain containing 4)
- TAX1BP1 (Tax1 binding protein 1)
- EEPD1 (endonuclease/exonuclease/phosphatase family domain containing 1)
- PTPN14 (protein tyrosine phosphatase non-receptor type 14)
- ARIH1 (ariadne RBR E3 ubiquitin protein ligase 1)
- P4HA1 (prolyl 4-hydroxylase subunit alpha 1)
- JUN (Jun proto-oncogene, AP-1 transcription factor subunit)
- CTBP2 (C-terminal binding protein 2)
- C6orf62 (chromosome 6 open reading frame 62)
- TAOK1 (TAO kinase 1)
- MAGT1 (magnesium transporter 1)
- GAPDH (glyceraldehyde-3-phosphate dehydrogenase)
- PRG2 (proteoglycan 2, pro eosinophil major basic protein)
- PITPNC1 (phosphatidylinositol transfer protein cytoplasmic 1)
- HNRNPC (heterogeneous nuclear ribonucleoprotein C)
- VPS13B (vacuolar protein sorting 13 homolog B)
- EIF4G3 (eukaryotic translation initiation factor 4 gamma 3)
- PRKCA (protein kinase C alpha)
- RABGEF1 (RAB guanine nucleotide exchange factor 1)
- ZNF638 (zinc finger protein 638)
- EXOC4 (exocyst complex component 4)
- TBL1XR1 (TBL1X/Y related 1)
- RNF220 (ring finger protein 220)
- CDK13 (cyclin dependent kinase 13)
- ARID1B (AT-rich interaction domain 1B)
- LPP (LIM domain containing preferred translocation partner in lipoma)
- KDM2A (lysine demethylase 2A)
- GNB1 (G protein subunit beta 1)
- RAD51B (RAD51 paralog B)
- LRBA (LPS responsive beige-like anchor protein)
- ITPR2 (inositol 1,4,5-trisphosphate receptor type 2)
- HM13 (histocompatibility minor 13)
- RAB1A (RAB1A, member RAS oncogene family)
- SDK1 (sidekick cell adhesion molecule 1)
- ARID4B (AT-rich interaction domain 4B)
- HSP90AA1 (heat shock protein 90 alpha family class A member 1)
- PACS1 (phosphofurin acidic cluster sorting protein 1)
- SUPT3H (SPT3 homolog, SAGA and STAGA complex component)
- TTC3 (tetratricopeptide repeat domain 3)
- UBAP2 (ubiquitin associated protein 2)
